Organism: Homo sapiens
Source: Enrichr library LINCS L1000 Chem Pert
Set type: genes differentially expressed after treatment with a drug or compound
Resource: https://clue.io/

Up-regulated or higher (39):
- KIR2DS5 (killer cell immunoglobulin like receptor, two Ig domains and short cytoplasmic tail 5)
- CPD (carboxypeptidase D)
- COLGALT2 (collagen beta(1-O)galactosyltransferase 2)
- CLN5 (CLN5 lysosomal BMP synthase)
- CCHCR1 (coiled-coil alpha-helical rod protein 1)
- GHR (growth hormone receptor)
- HOXA11 (homeobox A11)
- ACVR1 (activin A receptor type 1)
- DCK (deoxycytidine kinase)
- DYNC1LI2 (dynein cytoplasmic 1 light intermediate chain 2)
- ADH5 (alcohol dehydrogenase 5 (class III), chi polypeptide)
- USP15 (ubiquitin specific peptidase 15)
- PLCE1 (phospholipase C epsilon 1)
- GRN (granulin precursor)
- CEP76 (centrosomal protein 76)
- FLJ42627 (uncharacterized LOC645644)
- NQO2 (N-ribosyldihydronicotinamide:quinone dehydrogenase 2)
- AHNAK (AHNAK nucleoprotein)
- AURKA (aurora kinase A)
- GTF2H3 (general transcription factor IIH subunit 3)
- ABCA4 (ATP binding cassette subfamily A member 4)
- NKAPD1 (NKAP domain containing 1)
- TCP11L1 (t-complex 11 like 1)
- ABCF2 (ATP binding cassette subfamily F member 2)
- APC2 (APC regulator of Wnt signaling pathway 2)
- CDKN2D (cyclin dependent kinase inhibitor 2D)
- WASHC3 (WASH complex subunit 3)
- KNL1 (kinetochore scaffold 1)
- PSMB8 (proteasome 20S subunit beta 8)
- RFX5 (regulatory factor X5)
- BIRC2 (baculoviral IAP repeat containing 2)
- CAPRIN1 (cell cycle associated protein 1)
- GADD45B (growth arrest and DNA damage inducible beta)
- AKT1 (AKT serine/threonine kinase 1)
- ABCC6 (ATP binding cassette subfamily C member 6)
- RAP1GAP (RAP1 GTPase activating protein)
- NOSIP (nitric oxide synthase interacting protein)
- ASIC2 (acid sensing ion channel subunit 2)
- PHKA1 (phosphorylase kinase regulatory subunit alpha 1)

Down-regulated or lower (9):
- ACOX1 (acyl-CoA oxidase 1)
- ATP6V0A1 (ATPase H+ transporting V0 subunit a1)
- C6orf62 (chromosome 6 open reading frame 62)
- CCDC91 (coiled-coil domain containing 91)
- LPGAT1 (lysophosphatidylglycerol acyltransferase 1)
- NPM1 (nucleophosmin 1)
- NPM3 (nucleophosmin/nucleoplasmin 3)
- ZSCAN5A (zinc finger and SCAN domain containing 5A)
- ZSWIM1 (zinc finger SWIM-type containing 1)

Set: CPC002 PC3 24H-arctigenin-10.0
